Organism: Homo sapiens
Source: Harmonizome dataset Tahoe Therapeutics Tahoe 100M Perturbation Atlas
Set type: drug perturbation
Association: gene-drug perturbation associations by differential expression of gene following drug perturbation
Measurement: gene expression by RNA-seq

Increased expression (100):
- HSP90AA1 (heat shock protein 90 alpha family class A member 1)
- SLC12A2 (solute carrier family 12 member 2)
- FAT1 (FAT atypical cadherin 1)
- EXT1 (exostosin glycosyltransferase 1)
- NEBL (nebulette)
- MYO1E (myosin IE)
- LMO7 (LIM domain 7)
- HNRNPA2B1 (heterogeneous nuclear ribonucleoprotein A2/B1)
- AFF1 (ALF transcription elongation factor 1)
- PPP3CA (protein phosphatase 3 catalytic subunit alpha)
- HSPA8 (heat shock protein family A (Hsp70) member 8)
- SPTBN1 (spectrin beta, non-erythrocytic 1)
- CEMIP (cell migration inducing hyaluronidase 1)
- EEF1A1 (eukaryotic translation elongation factor 1 alpha 1)
- HIVEP2 (HIVEP zinc finger 2)
- CRIM1 (cysteine rich transmembrane BMP regulator 1)
- TGFBR3 (transforming growth factor beta receptor 3)
- MARCHF3 (membrane associated ring-CH-type finger 3)
- PDLIM5 (PDZ and LIM domain 5)
- SPTAN1 (spectrin alpha, non-erythrocytic 1)
- ZC3HAV1 (zinc finger CCCH-type containing, antiviral 1)
- AKAP13 (A-kinase anchoring protein 13)
- AREG (amphiregulin)
- MBNL1 (muscleblind like splicing regulator 1)
- PARD3B (par-3 family cell polarity regulator beta)
- HSP90B1 (heat shock protein 90 beta family member 1)
- UNC13B (unc-13 homolog B)
- NAB1 (NGFI-A binding protein 1)
- PDE4D (phosphodiesterase 4D)
- APLP2 (amyloid beta precursor like protein 2)
- TBC1D8 (TBC1 domain family member 8)
- P4HB (prolyl 4-hydroxylase subunit beta)
- PPP1R15A (protein phosphatase 1 regulatory subunit 15A)
- EGFR (epidermal growth factor receptor)
- PCBP2 (poly(rC) binding protein 2)
- KRT18 (keratin 18)
- JARID2 (jumonji and AT-rich interaction domain containing 2)
- WHRN (whirlin)
- DNAJC5 (DnaJ heat shock protein family (Hsp40) member C5)
- GAREM1 (GRB2 associated regulator of MAPK1 subtype 1)
- WWOX (WW domain containing oxidoreductase)
- CEMIP2 (cell migration inducing hyaluronidase 2)
- RPS18 (ribosomal protein S18)
- ITGA2 (integrin subunit alpha 2)
- ATP2B1 (ATPase plasma membrane Ca2+ transporting 1)
- SIK3 (SIK family kinase 3)
- PTPRB (protein tyrosine phosphatase receptor type B)
- SEPTIN9 (septin 9)
- LGALS3 (galectin 3)
- NFAT5 (nuclear factor of activated T cells 5)
- LGR4 (leucine rich repeat containing G protein-coupled receptor 4)
- CALR (calreticulin)
- PDE10A (phosphodiesterase 10A)
- KRT19 (keratin 19)
- TRIM2 (tripartite motif containing 2)
- MT2A (metallothionein 2A)
- ATXN1 (ataxin 1)
- SMAD2 (SMAD family member 2)
- SGMS2 (sphingomyelin synthase 2)
- CRY1 (cryptochrome circadian regulator 1)
- ARHGAP42 (Rho GTPase activating protein 42)
- TJP1 (tight junction protein 1)
- INTS6 (integrator complex subunit 6)
- DNAJA1 (DnaJ heat shock protein family (Hsp40) member A1)
- NCEH1 (neutral cholesterol ester hydrolase 1)
- SAMD5 (sterile alpha motif domain containing 5)
- UBN2 (ubinuclein 2)
- KLF5 (KLF transcription factor 5)
- SQSTM1 (sequestosome 1)
- RPLP0 (ribosomal protein lateral stalk subunit P0)
- N4BP2L2 (NEDD4 binding protein 2 like 2)
- FOSB (FosB proto-oncogene, AP-1 transcription factor subunit)
- PDZD8 (PDZ domain containing 8)
- ADGRV1 (adhesion G protein-coupled receptor V1)
- CEACAM5 (CEA cell adhesion molecule 5)
- DDX60 (DExD/H-box helicase 60)
- FAM107B (family with sequence similarity 107 member B)
- RPL21 (ribosomal protein L21)
- OGDH (oxoglutarate dehydrogenase)
- FHIT (fragile histidine triad diadenosine triphosphatase)
- DDX3X (DEAD-box helicase 3 X-linked)
- DYNC1H1 (dynein cytoplasmic 1 heavy chain 1)
- QSOX1 (quiescin sulfhydryl oxidase 1)
- CADPS2 (calcium dependent secretion activator 2)
- CATSPERB (catsper channel auxiliary subunit beta)
- TUBA1C (tubulin alpha 1c)
- HSP90AB1 (heat shock protein 90 alpha family class B member 1)
- SLC38A2 (solute carrier family 38 member 2)
- CANX (calnexin)
- IMMP2L (inner mitochondrial membrane peptidase subunit 2)
- IFIT3 (interferon induced protein with tetratricopeptide repeats 3)
- HYOU1 (hypoxia up-regulated 1)
- KIZ (kizuna centrosomal protein)
- SLC2A1 (solute carrier family 2 member 1)
- TNFRSF21 (TNF receptor superfamily member 21)
- DNAJC3 (DnaJ heat shock protein family (Hsp40) member C3)
- TUBA1B (tubulin alpha 1b)
- SAMD4A (sterile alpha motif domain containing 4A)
- BNIP3L (BCL2 interacting protein 3 like)
- B2M (beta-2-microglobulin)

Decreased expression (100):
NPSR1, HSPA5, TMSB10, GAPDH, PTMA, ALCAM, GPHN, ANXA2, SLC7A11, AHNAK, FLNB, NALF1, GRIN2B, SCD, RPS6, PRSS3, EPCAM, NDRG1, RNF43, BCAT1, PPP2R2A, ITGA6, MDM2, GREB1L, EHBP1,
PNISR, YWHAZ, FERMT1, CALB1, HSD17B12, KLF3, FTH1, PPARG, GCC2, EIF1, PABPC1, SOX4, FNBP1L, EZR, SERINC5, ZFAND3, GOLGA4, NCOR1, RPL32, MED13L, RBPJ, TNFRSF10B, KRT8, RPLP1, PKM,
DLG1, LOC112694756, CDC42BPA, ATP1B1, ANKRD11, BAZ2B, CADPS, RBM39, LYZ, FAM13A, GDF15, H1-0, ITPR2, RAB3GAP1, MSI2, FUT8, ETS2, SETD5, MAP4, ITGB4, WDR45B, STRN3, ZNF292, MUC5AC, EEF2,
ONECUT3, USP3, INSIG1, PRRC2C, PCDHB16, RIN2, GPRC5A, APBB2, PAN3, KMT2E, KDM3A, RPS19, TNS4, TRIO, GARS1, NF1, RPS29, RNF145, SRRM2, EXOC1, S100P, GLG1, ZMYM2, ACACA, RPS3

Gene list: Alpelisib_LS 180
Alpelisib perturbation in LS 180 cell line (Tahoe Therapeutics)
